# KIT knockdown 96h HCC515

Organism: Homo sapiens
Source: Enrichr library L1000 Kinase and GPCR Perturbations
Set type: genes differentially expressed after knockdown, knockout, mutation or overexpression of the named gene
Resource: https://clue.io/

Up-regulated or higher (300):
GEMIN7 CDK6 BCL9 EHHADH SIRT5 IGLV6-57 MSH3 DTNB FARS2 LMTK2 IDH3G SLC6A7 CYP2A7 PUS1 LUZP2 CSRP1 ATXN3 EEF1A1 WWC2 DHRS12 EWSR1 C14orf93 REPS1 CROCC APBA1
POLRMT MIR600HG SLC12A4 PRUNE1 MASP1 CPNE6 CNGB3 RDH8 COX7C SERPINA10 POU2F1 ABCC5 ZFYVE9 ASMT MICOS10P1 ABO ARMH3 MOS PRSS23 OSGIN2 N4BP2L2-IT2 TPT1 GLRA2 GPR161 CRYZ
ADAM10 CCDC57 LOC730227 PSME3IP1 UCP3 HEMK2 CCT8L2 RAD17 HDAC6 MTCL2 BTK OSBPL7 TNS1 NIPSNAP1 IKBKB CADM4 CLASP2 PSEN2 ATP6AP2 GNAO1 SHMT1 TCEA2 PRAMEF10 SNU13 GPR50
SSX7 ERI3 SIRT4 TBCD RELA KLHL28 INHA SLC39A9 RUNX1 ARF1 TRA2A RNF2 RPL9 CDKL2 TRIM26 ZNF8 HTR5A RRAS TAF7L TMEM94 AGER SLC25A16 NEURL1 ITSN1 PRELID3A
ITGB1 GIP PDE7B ELP3 NRP2 SIGMAR1 ANKMY1 GRM1 RPL32 BORA HNRNPK HLA-DMA MATN3 ZBTB7B RFPL2 MAPK8 LOC100131532 ZFP64 PYGL SHOX SLC5A4 TLE5 RIN3 SDHC NUMA1
IFNA6 NPHS2 FOSB SLC4A5 RPL27 APEH STAT2 INSIG1 RPL23A NR2C1 SEMA7A MASP2 KSR1 AAK1 TKFC VPS53 GP5 PRODH2 CNR2 NENF FBXL8 KCNA2 ZBTB39 RALGDS DNAJC4
DEF6 FAM215A FANCL HOXA3 ZNF286A METTL25B DAB1 MYLK PDAP1 ZNF609 GRIA3 TMEM185B KREMEN2 METTL2B HTR1A PIN1P1 BICRA MRPS18C TNR FAM86C1P NSUN6 MTSS2 NSL1 TRIO OR12D2
CYP2B6 RAB4B AKAP5 AP4S1 RDH16 ZBTB18 ATF7 SKIL POM121 MAGOH2P APC PLEKHJ1 PARVA SPAG7 TNRC6B ACKR5 UBE2G2 TRPV1 ARNT KCNK15 ZFX IDI2-AS1 TCP10L IVD POU3F1
DNAAF1 PSME1 TUBB4A OR1A1 XAB2 HUWE1 DYRK3 MINAR1 RPL41 ARR3 WWC1 GNB5 CA5A URB1 ST20 PDPR RPS12 ZKSCAN3 TSC22D3 OXCT1 SIK3 ITFG2 SLC38A10 POGZ SETD4
PPP6C ZSCAN12 CHEK2 OSM FLOT1 ALDOAP2 ZNF208 VGLL3 SCN7A AOC2 GTF3C4 GNAT1 SPTBN4 C1orf50 SEMA4G IKZF4 MRPS11 PHAF1 GYS2 PROC UBXN6 NUDT13 AGXT GLP2R RPS13
PHKA2 NIPBL HMCES MZF1 FKBP6 GABRG2 PTPN14 PRPH2 ADPRH CHRD LRRC61 ADARB1 TMSB10 KLHL22 ZNF335 USP34 SUPT7L LOC647070 SMAD6 GPLD1 RPS15 DCAF4 FHIP2B ACBD4 NPAS1
CARD8 F9 RUNX2 MRM2 HROB BTN2A3P SCN2B CDKL3 SPTLC2 EIF2AK1 BLVRA TEX13B CPLX2 NRIP2 PDC EHMT2 RRN3P1 ZNF771 SLC24A1 MAPK8IP2 TAAR3P SLC8B1 RPS24 CDK3 LOC100287590

Down-regulated or lower (300):
AARSD1, ACTL7B, ADAM18, ADAMTS7, ADCY10, ADRA1A, ADRB2, AKAP3, AKAP4, ALOXE3, AMOT, ANKRD26, ARHGAP11A, ARID4B, ARK2N, ASF1A, ATF5, ATG13, ATG5, AVPR1A, AVPR1B, B3GALT5, BARX1, BARX2, BCAP29,
BEGAIN, C14ORF56, CATSPERG, CCDC121, CCDC33, CCIN, CCR8, CD33, CDC25C, CENPO, CEP250, CEP97, CFAP46, CHRNA4, CHRNA6, CHRNB3, CHRNE, CHRNG, CMA1, COIL, CPLANE2, CRHR1, CSTA, CTAGE1, CYLC1,
CYLC2, CYP2A7P1, CYP2U1, DDX4, DDX47, DELEC1, DGAT1, DHX34, DKFZP434A062, DLX4, DNAJC8, DRD2, DRD3, DUSP7, E2F1, EGLN3, EGR4, EMILIN2, ESRRB, EXO5, EXTL1, FABP2, FAM224A, FANCA, FBXO22,
FKBP15, FKBP4, FKBPL, FLJ11292, FLJ20712, FLRT1, GAN, GDAP2, GDF15, GIPR, GK2, GLRA1, GMEB2, GNAT3, GNPAT, GPR137B, GPX5, GRIN2B, GTF2H2B, GUCA1B, GYPE, H2BC11, HCG4B, HCN2, HIC1,
HK2, HMG20B, HNF1A, HOXB8, HOXD12, HSD17B14, HTR7P1, HYDIN, ICMT, IER3, IFT38, INE1, INSL6, IRGC, JAK2, JPT2, KCNJ9, KCNQ4, KDM3A, KDM4D, KDM7A, KIAA0408, KIAA0509, KLF17P1, KLHL18,
KNL1, KRT32, KRT35, KRT84, KRT85, LARP7, LCOR, LIMK1, LLPH, LOC100127886, LOC100129648, LOC100287483, LOC100507284, LOC282997, LOC441601, LOC57399, LPAL2, LRRC14, LTA, LY6G6E, LYZL6, LZTS1, MAB21L4, MAGEC3, MAP3K4,
MAPK1IP1L, MAST2, MAU2, MGAT3, MGAT5, MIER2, MLLT1, MROH7, MROH9, MRTFA, MSRA, MTA1, MTMR10, MTNR1A, MYCT1, MYH13, MYH15, MYLK3, MYO7B, NCLN, NECTIN1, NEUROG3, NMBR, NPBWR2, NPHP4,
NRDE2, NSUN7, NTN1, NTN3, NUDT7, NUP54, NYX, ODAD2, OLA1, OPN1SW, OR3A2, OR7A17, OR7E24, OTUD7B, OVOL1, OXT, PANK2, PAX1, PBOV1, PCBP2, PCDHA2, PCDHA5, PCDHGA11, PDK2, PDLIM4,
PDPK1, PDZD7, PEX3, PGAM2, PGK2, PHF3, PIKFYVE, PIWIL1, PKP3, PLEKHG6, PLOD2, PLOD3, POLR1HASP, POU3F4, PPAN, PPIEL, PPP1R37, PRDM10, PRICKLE3, PRKN, PRM2, PSG11, PSMD2, PTPN1, PXN,
RAB3GAP2, RGCC, RGS12, RND3, RNF24, RPL7, RPLP0, RPN1, RPS27, SAA3P, SCGB1D1, SENP3, SIK2, SLC15A1, SLC22A14, SLC25A30, SLC26A1, SLC3A1, SLC6A2, SLC6A20, SMARCA4, SMCHD1, SMG7-AS1, SMUG1, SNTG2,
SOX30, SP3P, SPATA6L, SPICE1, STRN, STUB1, SYCP1, SYDE1, TACC1, TACR3, TAF5, TBC1D29P, TBX1, TEDAR, TERF2IP, TEX13A, TFAP2B, THUMPD2, TMCO1, TMEM143, TNN, TNP2, TOP3A, TP53AIP1, TP53BP2,
TP73, TRAPPC14, TREX2, TRPC3, TRPC5, TSKS, TSSK1B, TTC22, TUBB1, TXNRD1, UBN1, ULK4, UMPS, UTP25, VIM, VPS28, VPS54, WASF2, XCR1, ZBTB7A, ZMAT5, ZNF221, ZNF282, ZNF287, ZNF576
